# Trans-Platinum(II)Diammine Dichloride-0.5 mg/kg in Saline-Rat-Kidney-5d

Organism: Rattus norvegicus
Source: Enrichr library DrugMatrix
Set type: genes differentially expressed in rat or human cells and tissues after a compound
Resource: https://ntp.niehs.nih.gov/drugmatrix/

Up-regulated or higher (315):
Dcn, Pck1, Cnnm3, Per1, Gpx3, Manba, Plpp2, Akr1b1, Mapt, C17h6orf62-ps1, Mgat3, Cdc42bpb, Ndfip1, Ermp1, Acaa2, Ccl6, Sptlc1, Cyb5a, Wdr13, Cubn, Camk2n1, Guk1, Hadhb, Pccb, Ube2z,
Slc22a2, Inhbe, Gnmt, Amacr, Calm3, Nlgn2, Plpbp, Egf, Ephx2, Retsat, Upb1, Bckdk, RGD1564906, Srsf5, Ppp1r1b, Glul, Hand1, Atp6v1f, Acy1, Slc31a2, Lamp1, Cryab, Spp1, Kgd4, Ivns1abp,
Canx, Spp2, Bckdhb, Tacr1, Spon1, Ftcd, Cyp2e1, Fhl1, Srsf11, Use1, Rpl10, Cdo1, Atp6v1a, Txndc15, Klk1b3, Aspg, Ninj1, Pgam1, Pnpla2, Egln1, Faap24, Tst, P4hb, Srrm2, Bri3,
Sypl1, Tmed4, Hk1, Ldha, Tff3, Nr1h4, Pts, Ephx1, Ptger3, Glod5, Xylb, Ubl3, Mrfap1, Tmem178a, Rps6, Esd, Nat8f3, Rb1, Rufy3, Hprt1, Dhtkd1, Serping1, Cyb5b, Gtf2h5, Pabir1,
Tmed2, Osgin1, Ranbp1, Gamt, Mpst, Gclm, Fam111a, Rps15, Slc7a12, Ak3, Chpt1, Churc1, Cib1, Hpn, Tsen34, Atp5mc2, Rbp1, Exosc4, Kti12, Atp5f1d, Galnt11, Popdc2, Ttyh3, Adora3, Rack1,
Agtrap, Ces1c, Il33, Hp1bp3, Bsg, Gpx2, Pan3, Cox5a, Maf1, Lrpap1, Man1c1, Rnf128, Epcam, Tbc1d10a, Rap1gap, Slc13a2, Myh9, Slc38a3, Acp5, Cbx6, Enpep, Acaa1b, Tspan12, Decr1, Acadl,
Ibsp, Dstn, Slc22a12, Tmbim6, Rmi1, Uso1, Cavin1, Tpt1, Smad5, Pip4k2c, Tprg1l, Slc48a1, Pklr, Acadvl, Aph1a, Thada, Gldc, Shisa5, Pcsk6, Prpf6, Tln1, Txnip, Larp4b, Tob2, Arhgef18,
Erlin1, Tmem50b, Nherf1, Slc37a4, Arf4, Hao2, Klhdc8a, Isyna1, Eci3, Pecr, Rdh16, Gpat4, Snx3, Rpl10a, Ptcd3, Snn, Depp1, Sostdc1, Atp1b3, Vdac2, Haao, Mlycd, Pttg1ip, Hspa4, Espn,
Ip6k1, Pold4, Lrpprc, Plbd2, Kiaa1191, Slc3a1, Igfbp5, Hspa8, Eml2, Agpat1, G0s2, Mrps5, Atrnl1, Lrp2, Ppp1cb, Chdh, Hnrnpk, Macrod1, Mal2, Slc25a20, Slc4a11, Sdcbp, Swi5, Csrp1, Vps25,
Acadm, Plau, Fmo3, Ctbp1, Ankrd13c, Ahcy, Acads, Ctsd, Eef2, Tspan8, Vdr, Tmem150a, Acox1, Chd1l, Ppfibp1, Slc22a5, Cox7a2l, Rmnd5a, Rfk, Tspan3, Serpini2, Pbld1, Wls, Psmc1, Slc25a25,
Ghdc, Rere, Sf3b2, Nudt4, Ndufb10, Spcs3, Slc25a3, Ptgr2, Clcnka, Nrbp2, Atp5pb, Itm2c, Dmgdh, Mmrn2, Rheb, Amfr, Mgll, Clic4, Hacl1, Mccc1, Vnn1, Cp, Fmo1, Fh, Snx33,
Ethe1, Phb2, Ccni, Adh1c, Nedd4, Grn, Pdia3, Mtarc2, Stard7, Ppfia4, Nme2, Cltrn, Col18a1, Slc27a2, Ak4, Sert1, Ppp3r1, Slc25a10, Cdh1, Tmem82, Ube2b, Arf5, Cisd1, Ehhadh, Smim7,
Nop53, Tacstd2, Rab11a, Plekhb2, Pdk2, Acsl1, Plpp3, Adtrp, Zfp36, Mpc1, Mecom, Rpl39, Hmga2, Nit2, Rhot1

Down-regulated or lower (285):
Commd8, Gsta2, Folr1, Apoe, Manf, Fkbp5, Kifc1, Trim35, Hspe1, Araf, Aspa, Psph, Mtm1, Crtap, Ca2, Sat2, Uqcrh, Tbce, Akap17a, Atp5f1c, LOC302085, Defb1, Selenop, Idh3g, Slc16a1,
Kmt5a, Dusp7, Nap1l4, Khk, Klc2, Hmgn1, Anp32a, Cops6, Prdx1, Cndp1, Anxa1, Fxyd2, Rnf5, Ceacam9, Sod2, Banf1, Cryz, Muc17, Mif, Wdfy1, Atp1b1, Uqcc2, Gatm, Dusp2, Nrep,
Rrp7a, Rin2, Psat1, Rpl29, Sdhd, Pnrc1, Gal, Crem, Cd74, Pdzk1ip1, Tceal9, Mrpl53, Rps17, Galm, Slc22a18, Tardbp, Cpeb4, Atp5mf, Wbp2, Sar1b, Cisd2, Cavin3, Scoc, Pcbp1, Fads3,
Igsf11, Ndufb7, Pgk1, Ddit4l, Kmt2b, Tnfrsf12a, Tagln, Irf2bpl, Dhrs1, Perp, Ybx3, LOC103690178, Sdf4, Thnsl2, Ndufb11, RT1-Da, Rps19, Btf3, Fads1, Gpha2, Pxmp4, Sparc, Nsa2, Rbbp6, Rab17,
Gbe1, Eps8, Tsc22d3, Msrb1, Kcna2, Katnbl1, Bkgd, Rpsa, Bach1, Nr0b2, Rmdn3, Sephs2, Iah1, Bmal1, Hspbap1, Uqcrc2, Abtb2, Micos10, Cops9, Rab29, Palm2akap2, Gnptg, Etf1, Vamp2, Atg101,
Cstb, Ldhb, Ddc, Pah, Lamtor2, Mbd3, Psmd2, Tgm2, Htra1, Gclc, Slc7a7, Gipc2, Zc3h15-ps3, St3gal5, Mrpl43, Flna, Mrps35, Bag3, Oxa1l, Col6a3, Ndufaf7, Akr7a3, Rnasek, Hp, Rnps1,
Sod1, Plekha1, Ugdh, Ssr2, Slc6a8, Tsc22d4, Pyroxd2, Ndufa5, Tmem205, Calml4, Rps20, Sult1c2a, Aldh6a1, Dpp7, Akr1a1, Abhd17c, Lgals3bp, Rhoa, Hspa5, Taldo1, Grhpr, Pgap6, Fth1, Acta2, Coa5,
Eef1g, Ggh, Snx5, Alb, Stmn1, Slc29a3, Gnpnat1, S100b, Cycs, Eif3g, Tmem256, Pmvk, Msmo1, Snw1, Ndufs7, Inmt, Aifm1, Mrpl16, Nlrp6, Atp6ap2, Cela1, Tmem252, Vps37a, Ndrg1, Acsm2,
Ndufa3, Tagln2, Rida, Sorbs1, Sfrp2, Alas2, Slc2a5, Umod, Prph, Mgp, Eif4e2, Tns1, Tmlhe, Etnk1, Prxl2b, Tpcn1, Slc4a4, Csde1, RGD1561181, Hadh, Ywhah, Trappc1, Anapc5, Eln, Nit1,
Mrps18b, LOC685548, Ndufaf8, Acss2, Rnf10, Tpm4, Mgst1, Fuom, Slc19a1, Cox19, Arl2bp, Klf9, Dus1l, Rarres2, Aadat, Paxx, Kmo, Adss2, Mrps12, Ppp1r12c, Rps8, Ncbp1, Higd2a, Ucp1, Dars1,
Snrpb, Comt, Psmd4, Luc7l2, Inpp5f, RGD1563521, Tln2, Ppp1ca, Park7, Sdhb, Rpl23, Lage3, Atp5f1a, Proc, Mrpl28, Ndufb5, Gdi2, Gsta3, Trak1, Samm50, Serf2, Lactb2, Krt7, Cotl1, Rpl6,
Mrpl15, Ccng1, Apoc1, Dao, Calb1, Stat3, Atp5mc1, Txn1, Tsc22d1, LOC690109
